Gene list: CPC006 A375 24H-cay10618-10.0
Species: Homo sapiens
Database: Enrichr library LINCS L1000 Chem Pert
Set type: genes differentially expressed after treatment with a drug or compound
Resource: https://clue.io/

Up-regulated or higher (60):
IGHM, APOOL, PLCE1, AFF1, REEP4, CACNA1I, CPD, CYP51A1, NKAPD1, ATXN10, GPD2, ADH5, AURKA, ASRGL1, DECR2, TOR1AIP1, DTL, EPOR, ACLY, ATP1B1, CDHR1, ATP2B1, DTNA, CEP76, IFT122,
GRN, ITGA4, PDGFRA, BRD3OS, DR1, HAVCR1, THAP11, PTN, KIF17, MTCL1, GADD45B, DDX28, ERLIN1, JPT2, ATG5, GMFB, ADCY2, BTF3P11, ALDH7A1, PAX4, CAPRIN1, GDI2, C2CD5, ANKRA2, CDH3,
GHR, NRIP1, ATP6V0A2, HECW1, PTK2B, CBLL1, ASCL1, ATP6V0E1, HUS1, GNG5

Down-regulated or lower (43):
ABCG1 ACKR4 ADCY2 APLNR ARHGEF2 ASGR2 ATF7IP BABAM2 BGN BID BIRC3 BRCA2 CCHCR1 CD69 CD7 CDC45 CHL1 COCH CPNE6 CYP4F11 DHX38 DRAM1 DUSP7 E2F1 EID1
ERG28 FAM53B HMG20B IL1R1 IL27RA KERA MZF1 NALF2 NTRK2 OPLAH PCM1 POU3F2 POU4F2 PPP1R17 PRKAR1A RMC1 TMEM109 TP53BP1
